Set: Msr1 Macrophages Co-Culture Bmscs GSE134693 1
Species: Mus musculus
Database: Enrichr library RNAseq Automatic GEO Signatures Mouse
Study: GSE134693
Set type: genes differentially expressed between conditions of a GEO RNA-seq study

Up-regulated or higher (249):
Trex1 C2 Cd300lf Timp3 C1ra Ass1 Sirpb1c Bst2 Ly6a Ifit3 H2-T22 Igtp Parp14 Irf2 Ifi211 Psme2 Gzmb Trim34a Enpp5 Sting1 Siglec1 Sgcb Ccl4 Tasl Psmb9
Rnf34 Ube2l6 Ly6e Or2y7 Sh2d2a Dbnl Gm8113 Ppp1r16b Ms4a4c Mov10 Pmaip1 Mx1 Ifi44 Rbbp8 Samd9l Ifit1bl1 Dhx58 Septin6 Oas1a Fpr2 Ifit3b Cadm1 Gatm Stat1 Cmpk2
Peli1 AI429214 Cryba4 Trim21 Pdgfrl Trafd1 Snx20 AIM1 Ogfr Gm6548 Il12rb2 Abcb1a Fgd2 Prpf38a Dynlt1b Slc12a9 Bin3 Parp9 Setdb2 Sirpb1b Usp18 Lrrc25 Traf3ip3 Rnf31 Il18bp
Irf5 Tor3a Fbxo6 H2-T24 Plac8 Trim25 Cfb Zmynd15 Stat2 Ifi213 Oasl1 Ikzf3 Zfp36 Slfn2 Fcgr4 Cpq Phf11b Sirpb1a Tmem221 Apol9b Gbp9 BC094916 Mcl1 Tspan3 Mthfr
Fau Ifitm3 Ifit2 Arhgef3 Rab4a Itih5 Card11 Tagap Irf7 AI607873 Fcgr1 Mlkl Slc15a3 Zdhhc2 Rtp4 Ly86 Rhou Eps8l1 Anapc5 Nod2 Ctsw Gpr65 Ifi204 Slfn8 Zbp1
Ifi206 H2-Q6 Irgm2 Pde3b Gbp6 Trim14 Sp100 Rnase6 Psmb8 Gpr171 H2-T10 Hsh2d Cxcl16 Tmem219 Daxx Cd160 Gimap3 Tnfsf10 St3gal6 Atp10a Rnaset2a Tgtp1 Dtx3l Rnf144b Fbxw17
Ms4a6c Znfx1 Rab20 Ccdc88b Uvrag Lck Pld4 Sp110 Herc6 Capn11 Apobec3 Evi2a Gm12250 Mndal Snw1 Tnfsf8 Ifi47 Lipe Il2rg Trim12a Ms4a6b Isg20 AB124611 P2ry14 Xaf1
Pde7b Sell Sp140 Erdr1x Trim30a Ppt2 Pak1 Mitd1 Ifi208 Phf11 Enpp4 Spon1 Gsdmd Treml2 BC147527 Slc2a9 Casp3 Igf2bp3 Asb2 Psme1 Tap2 Batf2 Tlr9 Pml Themis2
Abi3 Epsti1 Rnf114 Gpr35 Pecam1 Coro2a Ifih1 Ly6c2 Oas3 Trim12c Nmi Isg15 Mid1-ps1 Oasl2 Itgb7 Tap1 Slc15a2 Phf11a Cd7 Vrk2 Phf11d Slfn4 Adar Pnp Ifi209
Iigp1c Calhm6 Csprs Dpp4 Limd2 Lgals9 Aif1 Nt5c3 C130050O18Rik Igbp1 Ifi35 Dck H2-T23 H2-Q4 Ifi205 Ly6i Gvin3 Misp Slfn1 Selenow 1600014C10Rik Ipcef1 Rsad2 Ifitm6

Down-regulated or lower (250):
Plxna1 Sfrp4 Inf2 Vgll3 Slc39a4 Zcchc14 Lima1 Adcy6 Mark1 Cd9 Anxa2 Ank Chst11 Alas1 Prss23 Kank2 Phldb2 Fbln5 Clstn1 Pdgfrb Msr1 Eef1a2 Anxa3 Col6a1 Tead1
Cxcl12 Grb10 Ttc28 Hvcn1 Cnn2 S100a11 Col6a2 Ak1 Micu3 Adamtsl5 Ctsk Pam Svep1 Mtss1 Arhgef17 Fhl2 Ptx3 Fah Csf1 Myl9 2310022B05Rik Atp6v0d2 Tmem165 Pdpn Syt13
Vcl Aldh1a2 Egr2 Nav1 Rab31 Nedd4 Ckap4 Ccn5 Ptgfrn Scube3 Lrrc32 Cald1 Errfi1 Rhobtb3 Srpx2 Epdr1 Fscn1 Nhsl3 Slc22a4 Septin11 Igfbp7 S1pr3 Samd4 Lmna Sec24d
S100a6 Mylk Ppfibp1 Prune2 Cyp26b1 Npr3 Peg10 Ccn2 Serpine2 Dpep1 Spp1 Tns1 Il1rn Aoc3 Myo10 Sulf1 Alcam Emilin2 Ptk7 Gpx3 Zfp503 Ryk Mfge8 Pdlim5 Pdgfra
Hpgd Mical2 Abcc1 Kitl Ltbp2 Gadd45a Dio2 Cavin1 Stac2 Abca9 Nuak1 Actn1 Rspo2 Sorbs2 Cxcl14 Mtcl2 Fkbp9 Plac9 Dmpk Arhgef40 Gpr176 Actg2 Lat2 Lox Dcbld2
Mmp12 Cyp1b1 Fzd1 Fcrl2 Atp1a3 Col8a1 F7 Sulf2 Col12a1 Oit3 Gpm6b Large1 Sdc2 Rai14 Trpv4 Tubb6 Mtus1 Fbn1 Prrx1 Acta2 Plpp3 Ttc3 Mfhas1 Slc5a3 Tnfrsf11b
Ehd2 Pls3 Fgf7 Dlg5 Npy Glis2 Mpdz Ephx1 Prokr1 Epas1 Gas2l3 Niban2 Bcar1 Bag3 Tpm4 Slc44a1 Marveld1 Dnajb4 Cdk18 P3h3 Apbb2 Herpud1 Sdc1 Cd302 Dlc1
Lamb1 Kirrel1 Fst Adamts1 Bgn Epn2 Sort1 Slco2a1 Mamld1 2510009E07Rik Cdh11 Thsd4 Emp1 Lonrf1 Rbpms Pdk4 Srxn1 Plxnd1 Nid2 Tpm2 Nek6 Mmp19 Ston1 Rbfox2 Itgax
Galnt9 Dagla Afap1l2 Plin4 Anpep Tagln Nckap1 Tacc2 Dusp4 Msrb3 Lamc1 Serpinh1 Dennd2b Mamdc2 Fat1 Adamts12 Rnf128 Parva Tgfbr3 Bhlhe41 Ltbp3 Spry1 Kcnj10 Dapk1 Ccn1
Palld Rhoc Efr3b Rnd3 Maged1 Gpc1 Fbxw9 Foxc1 Sfrp1 Bmp4 Col2a1 Iqsec1 Sh3pxd2a F13a1 Timp2 Asah1 Pawr Arhgef25 Nes Agap1 Dclk1 Amotl2 Gask1b Prkar2b Anxa1
